Gene list: GSE207611,GSE207612 0 V 1 CISPLATIN HUMAN
Species: Homo sapiens
Database: Enrichr library RummaGEO DrugPerturbations 2025
Study: GSE207611, GSE207612
Set type: genes differentially expressed after treatment with a drug or compound
Resource: https://rummageo.com/

Up-regulated or higher (1099):
ABHD17B, ABHD18, ACAP1, ACAP3, ACIN1, ACKR3, ACSF3, ACSL6, ACSS1, ACTG2, ACTR1B, ACVR2B, ADA, ADA2, ADAM10, ADAMTS17, ADAMTS19, ADAT2, ADCYAP1, ADD2, ADGRA2, ADNP2, AEBP1, AFF2, AFG2A,
AFG2B, AIF1, AIFM1, AK9, AKAP8L, AKR1C1, ALAD, ALDH1A2, ALDH5A1, ALG11, ALKBH5, ALMS1, ALOX5AP, AMY2B, ANKMY1, ANKRD10, ANKRD27, ANKRD36, ANKRD36B, ANKRD36C, ANKRD46, ANP32A, ANXA2R, AP4E1, AP5M1,
APBA2, APBB1IP, APH1B, APRT, AQP3, ARFGAP2, ARHGAP15, ARHGAP19, ARHGAP25, ARHGAP30, ARHGAP35, ARHGAP4, ARHGAP45, ARHGDIB, ARHGEF18, ARHGEF6, ARID1A, ARID4A, ARID5B, ARIH1, ARPP21, ASF1A, ASTE1, ATAD2B, ATAD5,
ATOSA, ATP2A3, ATP6V0A2, ATP6V1B2, ATP8A2, ATP8B2, ATRNL1, ATXN7L3B, AUTS2, AVPR2, B4GALNT1, BAG1, BATF, BCL11A, BCL11B, BCL2, BCL7A, BEND4, BEND5, BEND6, BEX2, BEX4, BLK, BMAL1, BMP10,
BMP2K, BNIP3L, BOLL, BRCA2, BRD1, BRI3BP, BSCL2, BTN3A2, C14orf39, C15orf40, C19orf81, C1D, C1QTNF3, C21orf58, C21orf91, C2orf68, C4orf46, C5orf58, CA8, CABCOCO1, CACUL1, CALHM6, CAMK4, CAMKV, CARMIL2,
CASP8AP2, CBFA2T3, CBX2, CCDC117, CCDC138, CCDC152, CCDC171, CCDC181, CCDC33, CCDC34, CCNDBP1, CCNI2, CCP110, CCR9, CD1B, CD1C, CD1D, CD1E, CD2, CD244, CD247, CD27, CD28, CD3D, CD3E,
CD40LG, CD47, CD48, CD5, CD53, CD6, CD69, CD7, CD72, CD79A, CD84, CD8A, CD96, CD99, CDAN1, CDCA7, CDK5RAP3, CDK6, CEACAM21, CEBPE, CELF2, CELSR3, CEP152, CEP63, CEP70,
CEP76, CEP85, CEP85L, CERS6, CES3, CFAP70, CFTR, CGN, CHD4, CHI3L2, CHMP2B, CHRNA9, CHST11, CHST12, CHST2, CLEC11A, CLIP4, CMPK2, CNDP2, CNNM3, CNOT9, CNTRL, COA5, COG8, CORO1A,
CORO2A, COX11, CPEB1, CPT1B, CPXM1, CRACR2A, CRPPA, CRYBG1, CSK, CTDSPL2, CTSG, CUL9, CXCR4, CXorf49B, CXorf65, CXXC1, CYB561A3, CYFIP2, CYP4V2, CYTH1, DCAKD, DCK, DCLK3, DDC, DDHD1,
DDX17, DDX24, DDX39A, DDX3Y, DEDD2, DEF6, DENND1B, DENND1C, DENND4A, DHCR24, DHCR7, DHFR2, DHX30, DIS3L, DMXL2, DNAJC6, DNMT3A, DNTT, DOCK10, DOCK11, DOCK2, DOK1, DOK2, DPEP2, DPP10,
DSCAM, DTL, DTWD1, DTX1, DUSP2, DUSP22, DUSP28, DUT, DYM, DYNLL2, DYNLT2B, DYRK1A, E2F3, EDEM1, EFCAB14, EFL1, ELAPOR2, ELMO1, ELMOD2, ELOF1, ELOVL4, ELOVL5, EMILIN2, EML5, EML6,
ENO2, ENO3, ENOSF1, EPB41, EPC1, EPHA3, EPHX2, EPM2AIP1, EVL, EXOG, EXOSC5, EXOSC6, FAAP24, FABP5, FADS2, FAM120C, FAM133B, FAM161A, FAM184A, FAM209B, FAM217B, FAM227A, FAM53B, FAM76A, FANCD2,
FANCI, FARSA, FBL, FBLN2, FBXO25, FBXO4, FBXW7, FCHO1, FDFT1, FECH, FEM1B, FEM1C, FERMT3, FES, FGF9, FIGNL2, FLII, FLT1, FLT4, FLVCR1, FNBP1, FNIP2, FOXN3, FRMD5, FRMPD4,
FSD1, FYN, GABRB2, GABRB3, GALNT12, GALNT15, GAMT, GAR1, GBP1, GCH1, GDAP1L1, GFI1, GFOD1, GFRA1, GIMAP1, GIMAP4, GIMAP6, GIMAP7, GINS1, GJD3, GK5, GLCCI1, GLRB, GLRX, GLUL,
GMCL1, GMFG, GNAQ, GNB5, GNPTAB, GOLGA6L10, GPALPP1, GPATCH1, GPR153, GPR155, GPR171, GPR174, GPR27, GPR65, GRAP, GRAP2, GRK2, GRK3, GRK4, GRWD1, GSDMB, GSE1, GSTM1, GSTM4, GTF3A,
GUCY1A1, GXYLT2, GYPC, GZMA, GZMH, GZMK, H1-3, H2BC4, H3C7, H4C15, HACD4, HADH, HAUS5, HCFC1, HCLS1, HDAC4, HDAC5, HDGFL3, HDHD2, HENMT1, HERC1, HHIP, HIC1, HID1, HIF1AN,
HIRIP3, HMBS, HMGCR, HMGCS1, HNRNPH3, HOMER2, HOXA5, HOXA6, HOXA7, HOXD13, HP1BP3, HPS4, HSD17B7, HSPA6, HTATSF1, HUNK, HYCC2, ICAM2, ICAM4, ICE2, IDH2, IDI1, IFI16, IFNAR1, IFNAR2,
IFT122, IFT88, IGF1R, IGF2BP1, IGF2R, IGLL1, IKZF1, IKZF2, IKZF3, IL17D, IL26, IL2RG, IL7R, IL9R, ILDR2, INA, INO80E, INPP4A, INSIG1, INSM2, INTS14, INTS15, INTS6L, IP6K2, IPCEF1,
IQGAP2, IRAG2, IRAK1BP1, IREB2, IRF1, IRF8, IRX3, ITGA4, ITGB2, ITK, ITM2A, ITM2B, ITPR1, IVD, JADE1, JAKMIP1, JAKMIP2, JARID2, JPH1, JRK, KATNAL2, KBTBD11, KBTBD7, KBTBD8, KCNA6,
KCNAB2, KCNQ3, KCTD12, KDM1A, KDM2B, KDM6A, KICS2, KIF22, KIF26A, KIF27, KIFAP3, KLF12, KLF13, KLHDC3, KLHL6, KLLN, LAIR1, LAX1, LBHD1, LCMT2, LCT, LDAH, LDLRAD4, LEF1, LETM1,
LHFPL3, LIMK2, LIMS2, LINS1, LMBR1, LMBRD2, LMO1, LONRF1, LPAR5, LPXN, LRIG1, LRIG3, LRP12, LRP2, LRRC1, LRRC28, LRRC34, LRRC63, LRRCC1, LSM14A, LUC7L3, LY96, LZTFL1, LZTS1, MAGI1,
MAN1A1, MAN2A2, MAP4K4, MAPDA, MAPKAPK3, MAPRE2, MATCAP1, MBNL3, MBTD1, MCF2, MCUR1, MDM4, MED12L, MED28, MED4, METAP1, METTL14, MFGE8, MFHAS1, MFNG, MFSD6, MGA, MGAT4A, MID1IP1, MINDY2,
MKRN2, MKRN3, MLC1, MMD, MMP1, MMS22L, MND1, MORF4L1, MPLKIP, MREG, MSI2, MSL1, MSL2, MSMO1, MTF2, MTFR1L, MTMR14, MTMR4, MUSK, MVD, MYB, MYEF2, MYH10, MYO15B, MYO1G,
MYO7B, MYOM2, MZB1, N4BP2, N4BP2L1, N4BP2L2, NANP, NAP1L2, NAP1L3, NAPG, NAT10, NBEAL2, NCKAP1L, NCOR2, NDN, NDST3, NEIL3, NEK1, NEK7, NEK9, NEURL1, NEURL4, NEXMIF, NFATC3, NHLRC1,
NINL, NIPAL3, NKD2, NKX3-1, NLRC3, NLRP4, NMI, NOLC1, NOP53, NOTCH3, NREP, NRN1, NSUN6, NUCB2, NUDT21, NUDT8, NUP153, NUP160, NUP62, NXPE3, NXT1, OGDHL, OGN, OGT, OR10T2,
ORMDL3, OSBPL11, OTUD3, P2RX1, P2RX5, P2RY12, P2RY14, P2RY8, PABPN1, PAG1, PAIP2B, PANK2, PAQR3, PARD6G, PARVG, PCDHB11, PCNT, PDE3B, PDE6B, PDE7A, PDIK1L, PDXP, PDZD4, PECAM1, PEDS1,
PELI2, PEX5L, PEX6, PFKFB2, PGGHG, PGM2L1, PHF11, PHF21B, PHF6, PHF7, PHIP, PHRF1, PI15, PI16, PIAS2, PIDD1, PIGB, PIGP, PIK3R1, PIK3R3, PIKFYVE, PINLYP, PIP4K2A, PITHD1, PITPNA,
PITPNM2, PITX2, PLCB1, PLCB2, PLCG1, PLCG2, PLCL1, PLCXD1, PLEKHA2, PLEKHG4, PLEKHO1, PLGLB1, PM20D2, PMEPA1, PNMA2, PNMA6A, PNMA8A, PNN, PNPLA7, PNRC1, POLGARF, POLI, POLR2D, POPDC1, POTEC,
POU3F2, POU4F1, PPM1H, PPM1K, PPP1R15B, PPP1R3B, PPP1R7, PPP1R9B, PPP4R2, PPP6R1, PRAME, PRDM13, PREX2, PRKAB1, PRKAR2B, PRKCB, PRKCH, PRKCQ, PROK2, PRP4K, PRPF19, PRR29, PRR3, PRR33, PRRT4,
PSD4, PSMA8, PSPH, PTCRA, PTGER3, PTGER4, PTK7, PTOV1, PTPN22, PTPRC, PTPRCAP, PTPRU, PUDP, PUM2, PURG, PWWP3A, PXDN, PXYLP1, QNG1, QPRT, RAB33A, RAB33B, RAB39B, RAB44, RAB9B,
RAD51C, RAD51D, RADX, RAG2, RANBP9, RAP1GAP, RAPGEF2, RASAL3, RASGRP1, RASGRP2, RASSF3, RB1, RBBP6, RBCK1, RBM15B, RBM33, RBM48, RBMX, RCBTB1, RCBTB2, RCC2, RCSD1, RESF1, RFESD, RFLNB,
RFTN1, RFX7, RFX8, RFXAP, RGPD1, RHOH, RIC1, RIMS3, RIOK1, RMND5A, RNASE3, RNASE6, RNASEH2B, RNF138, RNF150, RNF168, RNF185, RNF212, RNPS1, RORA, RPIA, RPS16, RPS4Y1, RPS6KA1, RPUSD2,
RPUSD3, RRAGD, RSAD2, RSRP1, RTKN2, RTL3, RTN4RL1, RUBCNL, RUNX1, RYBP, S1PR1, S1PR3, SAFB, SALL2, SASH3, SCAI, SCD, SCML2, SCN3A, SDR39U1, SECISBP2, SEH1L, SELENOW, SELL, SELPLG,
SEMA4D, SEMA7A, SENP7, SEPSECS, SEPTIN1, SEPTIN6, SERINC5, SERPINB2, SFI1, SFMBT2, SH2D1A, SH3GL2, SH3GL3, SH3KBP1, SH3PXD2A, SH3TC1, SH3YL1, SHQ1, SIAH2, SIPA1L2, SIRT5, SIX6, SKA1, SLA2, SLAMF6,
SLC12A7, SLC16A7, SLC22A23, SLC25A38, SLC35A1, SLC43A3, SLC4A4, SLC6A20, SLIT3, SMAD2, SMAD4, SMARCA5, SMC1B, SMC5, SMCHD1, SMIM10L2B, SMIM24, SMIM29, SNRNP200, SNRPB, SNRPN, SNX1, SNX10, SNX5, SOCS4,
SOX11, SOX4, SP4, SPG11, SPNS1, SPON2, SPPL2B, SPSB4, SPTA1, SQLE, SRD5A3, SRP14, SRSF10, SRSF4, SSBP2, SSBP3, SSRP1, ST8SIA4, STAG2, STARD4, STAT4, STIM1, STK17B, STK33, STK39,
STON2, STRA6, STXBP4, SUGP2, SULT1A1, SUPT20H, SUSD4, SV2A, SYCP2, SYK, TACC1, TAF5L, TAL1, TAPT1, TARP, TASP1, TATDN2, TBC1D10C, TBC1D7, TBCD, TCF12, TCF7, TDRD9, TESPA1, TET1,
TFDP2, THAP11, THEMIS, THUMPD3, TIMM10B, TIPIN, TIRAP, TKTL1, TLX2, TM2D3, TM7SF3, TMC6, TMED8, TMEM131L, TMEM154, TMEM170B, TMF1, TMOD2, TMOD3, TMX4, TNFRSF4, TNFRSF8, TNRC6C, TOP3A, TOX,
TOX4, TPGS2, TRAF3IP3, TRAT1, TRIB2, TRIM13, TRIM35, TRIM41, TRIM65, TRIM71, TRNT1, TRO, TRPM7, TSEN2, TSHR, TSLIG3C, TSLP, TSPAN2, TSPOAP1, TSPYL5, TTBK2, TTC14, TTC24, TTLL3, TUB,
TWIST1, TWNK, TYMS, U2AF1, UBASH3A, UBE2F, UBE2L6, UBE3A, UBR1, UBR2, UBTF, UNC119B, UNC13D, USP17L2, USP19, USP20, USP38, USP44, USP49, USP51, USP7, USPL1, UVSSA, UXT, VANGL1,
VARS2, VASH2, VAT1, VAV1, VAV3, VHL, VILL, VMA22, VPS13C, VPS35L, VPS36, VPS39, VRK3, WDR17, WDR19, WDR33, WDR76, WDR90, WNT8B, WRNIP1, WWOX, XPNPEP2, XYLB, YBX2, YOD1,
YPEL1, YTHDF2, ZAP70, ZBED4, ZBTB1, ZBTB21, ZBTB33, ZBTB34, ZC3H8, ZCCHC2, ZCCHC3, ZFAND2B, ZFP14, ZFP30, ZFP82, ZFTA, ZIM3, ZMYM2, ZNF107, ZNF117, ZNF175, ZNF181, ZNF22, ZNF236, ZNF24,
ZNF256, ZNF266, ZNF276, ZNF292, ZNF317, ZNF324, ZNF331, ZNF365, ZNF382, ZNF397, ZNF429, ZNF43, ZNF431, ZNF451, ZNF518A, ZNF518B, ZNF519, ZNF521, ZNF543, ZNF546, ZNF548, ZNF549, ZNF569, ZNF570, ZNF580,
ZNF583, ZNF586, ZNF594, ZNF607, ZNF671, ZNF689, ZNF71, ZNF714, ZNF747, ZNF749, ZNF75D, ZNF766, ZNF770, ZNF778, ZNF790, ZNF8, ZNF813, ZNF814, ZNF83, ZNF831, ZNRF1, ZRANB2, ZSCAN29, ZXDC

Down-regulated or lower (1605):
AASS, AATF, ABCB1, ABCC2, ABCC3, ABCF1, ABHD17C, ABLIM1, ABR, ACADVL, ACBD3, ACBD5, ACER3, ACKR4, ACOT1, ACOT2, ACOT9, ACOX2, ACSL3, ACSL5, ACSM3, ACSS2, ACTG1, ACTN1, ADAM15,
ADAM17, ADAM9, ADAMTS15, ADGRF1, ADGRG6, ADGRL2, ADIRF, ADM, ADORA2B, ADRA1B, ADRB2, AFAP1L1, AFAP1L2, AFDN, AGAP1, AGPAT2, AGPAT3, AGR2, AGRN, AHCTF1, AHNAK, AHNAK2, AHR, AHRR, AIFM2,
AJUBA, AK5, AKAP12, AKR1B10, AKR1C3, AKT1, ALCAM, ALDH1A1, ALDH1A3, ALDH1B1, ALDH1L2, ALDH2, ALDH3A1, ALDH3A2, ALDH7A1, ALG8, ALS2CL, ALX1, AMIGO2, AMOTL2, ANGPTL4, ANKRD1, ANKRD28, ANKRD33B, ANLN,
ANO10, ANO6, ANPEP, ANTXR2, ANXA1, ANXA2, ANXA4, ANXA5, AP1S1, AP1S3, AP2B1, AP3B1, AP3M2, APAF1, APLP2, APOBEC3B, APOL1, APP, AREG, ARF4, ARF6, ARFGEF2, ARFGEF3, ARHGAP12, ARHGAP18,
ARHGAP22, ARHGAP24, ARHGAP29, ARHGAP31, ARHGAP42, ARHGEF12, ARHGEF28, ARHGEF35, ARHGEF40, ARHGEF5, ARL14, ARL4C, ARL6IP1, ARMCX1, ARMCX5, ARPC1A, ARPC1B, ARRB1, ARRDC3, ARSJ, ASAH2B, ASAP2, ASCC3, ASL, ASNS,
ASPH, ASS1, ATG16L1, ATL1, ATN1, ATP10D, ATP1B1, ATP2A2, ATP6V0E1, ATP6V1D, ATP9A, AURKA, AXL, B3GALNT1, B3GALNT2, B3GALT5, B3GNT3, B3GNT5, B4GALNT3, B4GALT1, B4GALT4, B4GALT5, B9D1, BACE2, BAIAP2,
BAIAP2L1, BAZ2B, BBX, BCAP29, BCAR1, BCAR3, BCAS4, BCL10, BCL2A1, BCL2L13, BCL2L2, BCL9L, BCO1, BDNF, BICC1, BIN1, BIRC2, BIRC3, BIRC6, BIRC7, BLID, BLTP2, BLVRA, BLVRB, BMAL2,
BMP7, BMPR1B, BOD1, BPNT2, BRIP1, BST2, BTBD10, BTBD16, BTBD7, BTC, BZW1, C11orf68, C12orf75, C19orf33, C1orf115, C2CD2, C2orf72, C6orf141, C8orf88, CA2, CABLES1, CACNA2D1, CACNA2D3, CACNB4, CACNG4,
CACNG6, CADM1, CADPS2, CALB2, CALD1, CALM2, CALU, CAMK1D, CAMK2D, CAMSAP2, CANX, CAP1, CAPN2, CAPN8, CAPRIN2, CAPZA2, CARD10, CARD16, CARMIL1, CASK, CASP4, CATSPER1, CAV1, CAV2, CAVIN1,
CAVIN3, CBR1, CBR3, CCDC198, CCDC47, CCDC50, CCDC68, CCN2, CCND1, CCNG1, CCPG1, CCR6, CD109, CD151, CD163L1, CD276, CD2AP, CD40, CD44, CD59, CD63, CD9, CDC16, CDC42BPA, CDC42BPB,
CDC42EP1, CDC42EP3, CDC42EP4, CDCA3, CDCP1, CDK17, CDKN2A, CDX2, CEBPZOS, CELSR1, CEMIP2, CEP126, CEP15, CEP164, CEP170, CEP170B, CEP250, CEP55, CERS2, CFH, CFL2, CGAS, CHDH, CHFR, CHRNB3,
CHST3, CHST4, CHST9, CHSY3, CITED4, CKAP4, CLCC1, CLDN1, CLDN12, CLDN2, CLIC1, CLIP1, CLMN, CLMP, CLOCK, CLTC, CLU, CMBL, CMPK1, CMTM4, CMTM6, CMTM7, CNIH4, CNKSR3, CNN3,
CNOT12, CNTNAP1, CNTNAP3, CNTNAP3B, CNTNAP3C, COA4, COBLL1, COIL, COL13A1, COL17A1, COL18A1, COL27A1, COL5A1, COL5A2, COL6A1, COL6A2, COL6A3, COMMD5, COPA, COPB1, COPZ1, COQ2, CORO1C, CORO2B, COX7A2L,
CPA6, CPEB4, CPM, CPNE3, CPNE8, CPT1A, CREB5, CRIM1, CRTAP, CRYBG3, CRYZ, CSNK1G3, CSRP2, CTAGE8, CTBP2, CTDSPL, CTNNA1, CTNNAL1, CTNNB1, CTPS2, CTSC, CTSL, CTSZ, CTTN, CTTNBP2NL,
CXCL1, CXCL2, CYB5R2, CYFIP1, CYP1B1, CYP2S1, CYP3A5, CYP4X1, CYP51A1, DACT2, DAG1, DAGLA, DAZAP2, DBNDD2, DCBLD1, DCBLD2, DCDC2, DCUN1D4, DDAH1, DDAH2, DDX10, DDX19B, DEGS1, DENND11, DENND3,
DENND4C, DENND5A, DENND5B, DEPDC1, DEPDC7, DHRS3, DHX32, DHX34, DIO3, DIP2B, DIP2C, DKK3, DMRTA1, DNAH14, DNAH5, DNAJC10, DNAJC22, DNAJC3, DNASE1L1, DNM1L, DNMBP, DOCK1, DOCK4, DOCK5, DOCK7,
DOCK9, DOK4, DPAGT1, DPP9, DPY19L1, DPYD, DPYSL3, DRAP1, DRD1, DSCAML1, DSE, DSPP, DST, DSTN, DUSP19, DUSP4, DUSP5, DYNC1H1, DYNC1LI1, DYNC1LI2, DYNLT3, EBI3, ECHDC2, ECI1, ECPAS,
ECT2, EDIL3, EDN1, EFHD2, EFNA5, EFNB2, EFR3A, EGFR, EHBP1, EHBP1L1, EHF, EIF2AK2, EIF2B3, EIF4B, EIF4EBP1, EIF5A2, EIF5AL1, EIF6, ELF3, ELFN2, ELL2, ELOVL1, ELOVL6, ELOVL7, EML1,
EML4, EMP1, EN2, ENAH, ENC1, ENDOV, ENPP1, EPB41L2, EPB41L4B, EPCAM, EPHA2, EPHA7, EPHB2, EPHB4, EPN2, EPS15, EPS8, EPS8L2, ERAP2, ERBB2, ERC1, ERC2, EREG, ERI2, ERMP1,
ERO1B, ERRFI1, ESYT1, ETS1, ETV1, ETV5, EVI5, EVPL, EXOC3L4, EYA4, EZR, F2R, F2RL1, F8A2, F8A3, FAF2, FAM107B, FAM114A1, FAM135A, FAM171B, FAM3C, FAM43A, FAM50B, FAR2, FARP1,
FAT4, FBXW11, FCHO2, FERMT1, FEZ2, FGD4, FGF13, FGFR1, FGFRL1, FHL2, FIGN, FKBP10, FKBP9, FLNB, FLOT1, FMNL2, FNDC3B, FNDC4, FOSL1, FOXA2, FOXL1, FOXL2, FOXQ1, FRMD4A, FRMD6,
FRMD8, FSCN1, FSTL1, FSTL3, FUCA2, FUNDC1, FXR2, FXYD2, FZD2, FZD4, FZD6, G2E3, GABRE, GADD45B, GALNT10, GALNT14, GALNT15, GALNT5, GALNT6, GALP, GAS2L3, GATA4, GATA6, GCA, GCHFR,
GCNT2, GDA, GEMIN5, GGA2, GJB3, GLI2, GLIPR1, GLIS3, GLTP, GNA11, GNAI1, GNB4, GNG10, GNG11, GNG12, GNG4, GNPNAT1, GNS, GOLIM4, GOLM1, GOLT1B, GPAT3, GPAT4, GPD2, GPR161,
GPR176, GPR37, GPR39, GPRASP2, GPRC5A, GPRC5C, GPRC5D, GPSM2, GPT2, GPX8, GRAMD2B, GRB14, GSN, GSTM3, GULP1, GYG1, H2AC11, H2AC12, H2AC4, H2AJ, H2BC12, H2BC4, H2BC9, H3C7, H4C15,
HAS2, HAS3, HAVCR1, HDGF, HDLBP, HDX, HELZ2, HERC6, HEXB, HIP1, HIPK2, HJURP, HKDC1, HLA-A, HLA-E, HMGA1, HMGA2, HMMR, HNMT, HOOK3, HOXB5, HOXB6, HOXB9, HOXC9, HPGD,
HPSE, HRNR, HSD17B11, HSD17B12, HSP90B1, HSPA12A, HSPA1A, HSPA1L, HSPG2, HTATIP2, HTRA1, HYCC1, HYLS1, IFFO2, IFI35, IFI44, IFIT3, IFITM3, IFNE, IFNGR2, IFT74, IGF2, IGF2BP3, IGFBP1, IGFBP3,
IGFBP4, IGFBP6, IGFBP7, IGSF3, IKBIP, IL13RA2, IL17RD, IL18, IL1RAPL1, IL20RA, IL27RA, IL31RA, IL6ST, IMPACT, INAVA, INF2, INPP1, INPP5A, INPP5F, INPPL1, IPO7, IPO8, IQGAP3, IRAK1, IRS1,
IRS2, ISL1, ITGA1, ITGA2, ITGA3, ITGA5, ITGA6, ITGAV, ITGB1, ITGB4, ITGB5, ITPK1, ITPRID2, ITPRIPL2, ITSN1, JAK1, JPH2, JUN, KCND2, KCNH8, KCNJ15, KCNK6, KCNN4, KCNQ4, KCNS3,
KCNT2, KCTD14, KDELR2, KDELR3, KIAA1191, KIAA1217, KIAA1549L, KIAA1671, KIF16B, KIF18A, KIF1B, KIF1C, KIF20A, KIF21A, KIF3B, KIF4A, KIF5B, KIFC3, KITLG, KLC1, KLF3, KLF5, KLF6, KLHDC7A, KLHL13,
KLHL4, KLHL5, KLHL9, KPNB1, KRABD1, KRT19, KRT5, KRT7, KRT8, KRT80, KTN1, LAMA4, LAMA5, LAMB1, LAMB3, LAMC1, LAMC2, LAMP1, LAPTM4A, LAPTM4B, LARGE1, LATS2, LDHA, LDLRAD3, LFNG,
LGALS1, LGALS3, LGALS8, LGR4, LHX1, LIF, LIFR, LIMA1, LMNA, LMNB2, LMO4, LNX1, LOC102724023, LONRF2, LOX, LOXL2, LPAR1, LPCAT1, LPCAT2, LRATD2, LRIG1, LRP10, LRP1B, LRP5, LRP6,
LRPPRC, LRRC20, LRRC8A, LRRC8C, LRRC8E, LTBP3, LTBR, LURAP1L, LYPD1, LYPLA1, M6PR, MAGT1, MAK16, MALL, MAP3K13, MAP3K5, MAPK12, MARCKS, MARVELD2, MAST4, MB, MBNL2, MCCC2, MCFD2, MCL1,
MCOLN2, MCOLN3, MCTP1, MDFIC, MDK, MEAK7, MECOM, MEGF6, MERTK, MFN2, MGAT4B, MGLL, MGST1, MGST2, MIB1, MICA, MICAL3, MICOS10-NBL1, MID2, MIGA1, MIS18BP1, MISP, MKX, MLF2, MLH3,
MMP1, MMP12, MMP14, MMP19, MMP7, MOK, MORC4, MOSMO, MOXD1, MPG, MPP3, MPZL1, MPZL2, MRC2, MRE11, MRPL15, MRPS10, MSANTD3, MSH2, MSLN, MST1R, MSX1, MSX2, MT1A, MT1M,
MT1X, MT2A, MTAP, MTARC2, MTCL2, MTDH, MTMR11, MTMR2, MTMR9, MTRR, MTX3, MUC5AC, MVP, MXRA7, MYCBP2, MYEOV, MYH15, MYL6, MYO10, MYO1D, MYO1E, MYO5B, MYO6, MYOF, NACC2,
NAGA, NAMPT, NANS, NAV3, NBPF14, NBPF15, NBPF3, NBR1, NCAPD2, NCEH1, NCKAP1, NCKAP5, NCOA3, NDFIP2, NDP, NDUFS2, NECAP1, NECTIN2, NECTIN3, NEDD4L, NEK3, NEK6, NEMF, NES, NFAT5,
NFE2L3, NFKB1, NFKBIA, NFKBIE, NGEF, NHS, NHSL1, NHSL3, NIBAN1, NIBAN2, NID1, NIPAL4, NLGN1, NMU, NOL3, NOTCH2, NQO1, NR2F2, NR3C1, NR5A2, NRG1, NRIP3, NRP1, NRP2, NSMF,
NSUN7, NT5E, NTN4, NUAK1, NUDT12, NUDT16, NUDT19, NYNRIN, OAS1, OAS2, OAS3, OAT, OCLN, ODAD2, OGA, OGFRL1, ONECUT2, OPTN, ORMDL2, OSBPL10, OSBPL1A, OSMR, OTUD7B, P2RY1, P3H4,
P4HTM, PABPC1, PADI1, PADI3, PAFAH1B2, PAIP1, PALS1, PAPOLA, PAPSS2, PAQR5, PARD3, PARD6B, PARP14, PARVA, PAWR, PBDC1, PCBD1, PCDH1, PCDH20, PCDHB16, PCDHGA5, PCLO, PCSK9, PDCD6, PDE4D,
PDGFA, PDGFB, PDIA4, PDIA6, PDK4, PDLIM7, PDXK, PDZD8, PEA15, PEAR1, PEG10, PERP, PFKFB3, PFKM, PFN2, PGAP4, PGM1, PGM3, PHACTR2, PHETA2, PHLDA1, PHLDA2, PHTF1, PICALM, PIGK,
PIK3C2A, PIMREG, PIP4K2C, PIWIL1, PKDCC, PKN1, PKP2, PKP3, PLAAT3, PLAC8, PLAT, PLAU, PLAUR, PLBD1, PLCB4, PLCD3, PLEC, PLEK2, PLEKHA1, PLEKHA6, PLEKHG3, PLIN2, PLIN3, PLK2, PLOD1,
PLOD2, PLOD3, PLP2, PLPP2, PLS1, PLS3, PLSCR1, PLSCR4, PLTP, PLXNA2, PLXNA4, PLXNB2, POF1B, POGLUT3, POLD4, POLE4, PON2, POPDC3, PPARG, PPFIA2, PPFIBP1, PPIC, PPL, PPM1B, PPM1F,
PPP1R2, PPP1R26, PPP1R9A, PPP2R3A, PPP3CA, PPP6R3, PRAG1, PRCP, PRDM6, PRDX5, PRELID2, PRKAA1, PRKAA2, PRKAG2, PRKAR2A, PRKCSH, PRKD3, PRNP, PROC, PROCR, PRODH, PROS1, PRPF38B, PRRG1, PRSS23,
PRSS3, PRSS35, PSD3, PSMC5, PSRC1, PTDSS1, PTGFRN, PTGR1, PTK2, PTMS, PTPMT1, PTPN12, PTPN13, PTPN14, PTPRF, PTPRG, PTPRJ, PTPRM, PTTG1IP, PTX3, PVR, PXDN, PXMP2, PYCARD, PYCR1,
PYDC1, PYGB, PYGL, RAB13, RAB27B, RAB2A, RAB31, RAB32, RAB34, RAB35, RACGAP1, RAI1, RAI14, RALB, RALGPS2, RAMP1, RANBP17, RAP1GAP2, RAPGEF3, RASA3, RASAL2, RASGEF1A, RASGRF2, RASSF10, RASSF8,
RBFOX2, RBM24, RBMS2, RBSN, RCC1L, RDX, RECQL, REEP3, REEP5, RELL1, RERE, RERG, RGS17, RGS2, RGS20, RGS3, RHNO1, RHOC, RHOD, RHOU, RIMKLB, RIN1, RIPK2, RIPK4, RIPPLY2,
RND3, RNF128, RNF148, RNF182, ROCK2, RPE65, RPL12, RPL9, RPS12, RPS3, RPS6KA4, RPS6KA6, RRAS, RSF1, RTN4, RYR2, S100A10, S100A13, S100A2, S100A4, S100A6, SACK1B, SACK1D, SAMD4A, SAMD5,
SAMD9L, SBDS, SCARA3, SCARB2, SCEL, SCNN1A, SCRN1, SCYL1, SCYL2, SDC1, SDC2, SDC3, SDC4, SDCBP, SDCCAG8, SDHA, SDHD, SDK1, SDR16C5, SDSL, SEC14L2, SEC14L3, SEC23A, SEC62, SEL1L3,
SEMA3A, SEMA3C, SEPTIN10, SEPTIN11, SERINC1, SERPINB5, SERPINB6, SERPINH1, SERTAD4, SFR1, SFXN3, SGCE, SGCZ, SGK1, SGMS1, SGMS2, SH2B3, SH2D4A, SH3BGRL2, SH3BP4, SH3D19, SH3GLB1, SH3RF2, SH3TC2, SHANK2,
SHB, SHC1, SHH, SHISA2, SHROOM4, SIL1, SIPA1L3, SIX4, SKAP2, SKIC3, SKIL, SLC11A2, SLC12A4, SLC15A1, SLC16A3, SLC16A4, SLC18B1, SLC22A3, SLC25A13, SLC25A2, SLC25A24, SLC25A6, SLC2A1, SLC2A13, SLC30A6,
SLC35D2, SLC35E4, SLC35F2, SLC35F5, SLC37A3, SLC37A4, SLC38A1, SLC38A2, SLC38A4, SLC39A1, SLC39A7, SLC3A1, SLC41A2, SLC44A3, SLC49A4, SLC4A7, SLC61A1, SLC6A15, SLC7A2, SLC9A7, SLC9D1, SLCO1B1, SLCO1B3, SLCO1B3-SLCO1B7, SLCO4A1,
SLFN11, SLFN12, SLFN13, SLK, SLTM, SMAD3, SMAGP, SMIM44, SMOX, SMPDL3A, SMPDL3B, SMTN, SMURF1, SMURF2, SNAI2, SNCAIP, SND1, SNTB1, SNTB2, SNX14, SNX21, SNX24, SNX33, SNX7, SOAT1,
SOCS3, SOCS5, SOCS6, SORBS1, SORL1, SOWAHC, SOX9, SP100, SP6, SP8, SPA17, SPAG9, SPATA20, SPATS2, SPATS2L, SPDL1, SPINT2, SPIRE1, SPNS2, SPOPL, SPRY2, SPRY4, SPSB1, SPTBN1, SPTLC1,
SQOR, SQSTM1, SRGAP1, SRGAP2C, SRI, SRPX, SRXN1, SS18, SSR2, SSR3, SSTR5, STAP2, STARD13, STBD1, STC1, STC2, STEAP3, STK17A, STK32C, STOM, STRN, STT3A, STX7, SUCO, SULF2,
SUN1, SUSD5, SVIL, SWAP70, SYAP1, SYDE1, SYNE1, SYNJ2, SYNJ2BP, SYPL1, SYTL5, TAC4, TACC2, TACSTD2, TAF13, TANC1, TAOK1, TARBP2, TAX1BP1, TAX1BP3, TBC1D12, TBC1D16, TBC1D31, TBC1D8, TBX18,
TBXAS1, TCAF1, TCEA1, TCEAL4, TCIRG1, TEAD1, TEAD4, TENM3, TENT5B, TES, TEX10, TFCP2, TFPI, TGFBI, TGFBR2, TGFBR3, TGIF1, THAP10, THBD, THBS1, THBS2, THEM4, THUMPD2, TIMD4, TIMP1,
TINAG, TIPARP, TJP1, TJP2, TK1, TLR4, TLR6, TM2D2, TM4SF1, TM4SF18, TM4SF4, TMBIM1, TMBIM6, TMCC3, TMCO4, TMED5, TMED7, TMED9, TMEM123, TMEM132A, TMEM156, TMEM158, TMEM171, TMEM263, TMEM37,
TMEM47, TMEM64, TMEM87B, TMPRSS15, TMPRSS4, TMSB10, TMSB4X, TMT1B, TMTC3, TNFAIP1, TNFRSF10A, TNFRSF10B, TNFRSF10D, TNFRSF11A, TNFRSF12A, TNFRSF19, TNFRSF21, TNFRSF6B, TNS3, TNS4, TOMM20, TOMM70, TOP2A, TOR3A, TOR4A,
TP53I3, TPBG, TPI1, TPM1, TPM2, TPM3, TPST1, TPX2, TRABD2A, TRAM1L1, TRAM2, TRERF1, TRIB1, TRIM6-TRIM34, TRIM7, TRIO, TRIP10, TRIP6, TRMT11, TRNP1, TROAP, TRPM2, TRPS1, TRPV4, TSPAN12,
TSPAN13, TSPAN15, TSPAN17, TSPAN4, TSPAN5, TSPAN6, TSPAN8, TTC12, TTC38, TTLL7, TUBA1B, TUBA1C, TUBA4A, TUBB3, TUBB6, TUFT1, TUSC1, TUSC3, TVP23B, TWF1, TWSG1, TXNRD1, TXNRD2, UACA, UAP1,
UBASH3B, UBE2C, UEVLD, UFD1, UGCG, UGDH, UGGT2, ULBP3, ULK4, UNC13A, UPP1, UQCC1, USH1C, USP15, USP24, USP28, USP46, USP53, UTRN, VAMP3, VCAN, VCL, VDAC1, VEPH1, VEZT,
VIM, VIPR1, VMP1, VNN1, VNN2, VPS26A, VRK2, VSIG10, VSNL1, WASHC4, WDFY1, WDR20, WDR26, WDR35, WIPI1, WLS, WNT10B, WNT11, WNT5B, WNT7A, WNT7B, WSB2, WSCD1, WWC1, WWC2,
WWP1, WWTR1, XIRP2, XPR1, YAP1, YBX3, YES1, YWHAZ, ZBTB20, ZBTB38, ZC2HC1A, ZC3H12C, ZFP36L1, ZFP69, ZFYVE16, ZIC5, ZMYM1, ZNF10, ZNF112, ZNF140, ZNF141, ZNF155, ZNF214, ZNF215, ZNF234,
ZNF239, ZNF253, ZNF254, ZNF268, ZNF28, ZNF280A, ZNF283, ZNF300, ZNF329, ZNF347, ZNF35, ZNF358, ZNF367, ZNF45, ZNF501, ZNF502, ZNF532, ZNF572, ZNF608, ZNF620, ZNF629, ZNF69, ZNF697, ZNF841, ZNF879,
ZNF888, ZNF93, ZSWIM6, ZYG11B, ZYX
